Organism: Homo sapiens
Source: Enrichr library LINCS L1000 Chem Pert
Set type: genes differentially expressed after treatment with a drug or compound
Resource: https://clue.io/

Up-regulated or higher (132):
- KIR3DL1 (killer cell immunoglobulin like receptor, three Ig domains and long cytoplasmic tail 1)
- EIF2D (eukaryotic translation initiation factor 2D)
- DRD1 (dopamine receptor D1)
- CCDC86 (coiled-coil domain containing 86)
- ATAD2 (ATPase family AAA domain containing 2)
- ZKSCAN5 (zinc finger with KRAB and SCAN domains 5)
- ST3GAL6 (ST3 beta-galactoside alpha-2,3-sialyltransferase 6)
- C6orf62 (chromosome 6 open reading frame 62)
- MATCAP2 (microtubule associated tyrosine carboxypeptidase 2)
- KIF18B (kinesin family member 18B)
- COPS7B (COP9 signalosome subunit 7B)
- NAXD (NAD(P)HX dehydratase)
- REEP4 (receptor accessory protein 4)
- AURKA (aurora kinase A)
- CCHCR1 (coiled-coil alpha-helical rod protein 1)
- CNOT8 (CCR4-NOT transcription complex subunit 8)
- CMPK1 (cytidine/uridine monophosphate kinase 1)
- BLTP2 (bridge-like lipid transfer protein family member 2)
- LDAH (lipid droplet associated hydrolase)
- IFI44L (interferon induced protein 44 like)
- AAK1 (AP2 associated kinase 1)
- ETF1 (eukaryotic translation termination factor 1)
- NSUN6 (NOP2/Sun RNA methyltransferase 6)
- ASRGL1 (asparaginase and isoaspartyl peptidase 1)
- KIF2A (kinesin family member 2A)
- PAGR1 (PAXIP1 associated glutamate rich protein 1)
- BATF (basic leucine zipper ATF-like transcription factor)
- KAZN (kazrin, periplakin interacting protein)
- TRIM2 (tripartite motif containing 2)
- GHR (growth hormone receptor)
- HUS1 (HUS1 checkpoint clamp component)
- JUND (JunD proto-oncogene, AP-1 transcription factor subunit)
- NPY (neuropeptide Y)
- CCDC59 (coiled-coil domain containing 59)
- TAF9B (TATA-box binding protein associated factor 9b)
- ARL4C (ARF like GTPase 4C)
- AKAP13 (A-kinase anchoring protein 13)
- IL16 (interleukin 16)
- HFE (homeostatic iron regulator)
- ARHGAP28 (Rho GTPase activating protein 28)
- APOOL (apolipoprotein O like)
- NR0B2 (nuclear receptor subfamily 0 group B member 2)
- WSB1 (WD repeat and SOCS box containing 1)
- OPCML (opioid binding protein/cell adhesion molecule like)
- KDM4C (lysine demethylase 4C)
- NR2F6 (nuclear receptor subfamily 2 group F member 6)
- GK (glycerol kinase)
- GMFB (glia maturation factor beta)
- EP400 (E1A binding protein p400)
- APLNR (apelin receptor)
- HSPA1L (heat shock protein family A (Hsp70) member 1 like)
- C11orf71 (chromosome 11 open reading frame 71)
- PLEKHH3 (pleckstrin homology, MyTH4 and FERM domain containing H3)
- ADCK2 (aarF domain containing kinase 2)
- ITSN1 (intersectin 1)
- CNOT3 (CCR4-NOT transcription complex subunit 3)
- VWA7 (von Willebrand factor A domain containing 7)
- PSEN1 (presenilin 1)
- MELK (maternal embryonic leucine zipper kinase)
- CDKN2A (cyclin dependent kinase inhibitor 2A)
- APOA1 (apolipoprotein A1)
- COPS8 (COP9 signalosome subunit 8)
- APMAP (adipocyte plasma membrane associated protein)
- ITGB5 (integrin subunit beta 5)
- RARB (retinoic acid receptor beta)
- GTF2H2B (general transcription factor IIH subunit 2B (pseudogene))
- CDC14B (cell division cycle 14B)
- ALAS1 (5'-aminolevulinate synthase 1)
- ESRRA (estrogen related receptor alpha)
- LHX1 (LIM homeobox 1)
- IL27RA (interleukin 27 receptor subunit alpha)
- TADA3 (transcriptional adaptor 3)
- EIF4B (eukaryotic translation initiation factor 4B)
- HUNK (hormonally up-regulated Neu-associated kinase)
- NPAS1 (neuronal PAS domain protein 1)
- BNIP3 (BCL2 interacting protein 3)
- DST (dystonin)
- CFH (complement factor H)
- CHRDL1 (chordin like 1)
- NFIB (nuclear factor I B)
- BTF3P11 (basic transcription factor 3 pseudogene 11)
- ACOT9 (acyl-CoA thioesterase 9)
- CCDC91 (coiled-coil domain containing 91)
- NRG1 (neuregulin 1)
- GNAI3 (G protein subunit alpha i3)
- STK10 (serine/threonine kinase 10)
- AKR1C3 (aldo-keto reductase family 1 member C3)
- GADD45A (growth arrest and DNA damage inducible alpha)
- ATP6V0A2 (ATPase H+ transporting V0 subunit a2)
- ACLY (ATP citrate lyase)
- CACNA1D (calcium voltage-gated channel subunit alpha1 D)
- CPNE3 (copine 3)
- ADGRV1 (adhesion G protein-coupled receptor V1)
- MAP3K4 (mitogen-activated protein kinase kinase kinase 4)
- TMEM230 (transmembrane protein 230)
- DNAH3 (dynein axonemal heavy chain 3)
- FBXL12 (F-box and leucine rich repeat protein 12)
- PRCP (prolylcarboxypeptidase)
- NPM1 (nucleophosmin 1)
- BAP1 (BRCA1 associated deubiquitinase 1)
- PTMA (prothymosin alpha)
- COL18A1 (collagen type XVIII alpha 1 chain)
- NR0B1 (nuclear receptor subfamily 0 group B member 1)
- CA12 (carbonic anhydrase 12)
- DR1 (down-regulator of transcription 1)
- PNLIPRP2 (pancreatic lipase related protein 2 (gene/pseudogene))
- CRH (corticotropin releasing hormone)
- CCNA1 (cyclin A1)
- IL17RC (interleukin 17 receptor C)
- CCKBR (cholecystokinin B receptor)
- SNX3 (sorting nexin 3)
- ITPR1 (inositol 1,4,5-trisphosphate receptor type 1)
- APOE (apolipoprotein E)
- ITGB4 (integrin subunit beta 4)
- CALCRL (calcitonin receptor like receptor)
- HLA-C (major histocompatibility complex, class I, C)
- NUDCD3 (NudC domain containing 3)
- BZW1 (basic leucine zipper and W2 domains 1)
- FOSL2 (FOS like 2, AP-1 transcription factor subunit)
- HLA-DRA (major histocompatibility complex, class II, DR alpha)
- MPIG6B (megakaryocyte and platelet inhibitory receptor G6b)
- XK (X-linked Kx blood group antigen, Kell and VPS13A binding protein)
- HSPH1 (heat shock protein family H (Hsp110) member 1)
- ITPK1 (inositol-tetrakisphosphate 1-kinase)
- MTF2 (metal response element binding transcription factor 2)
- GINS3 (GINS complex subunit 3)
- RASA1 (RAS p21 protein activator 1)
- ZNF586 (zinc finger protein 586)
- DNTTIP2 (deoxynucleotidyltransferase terminal interacting protein 2)
- LAP3 (leucine aminopeptidase 3)
- FBXO9 (F-box protein 9)
- B9D2 (B9 domain containing 2)

Down-regulated or lower (64):
AASDHPPT ACSBG1 ACTR2 ACVR1 ADD3 ADRB3 ALX3 AMACR ARHGAP25 ARL3 ASF1B ASMT ATXN7L1 B4GALT7 BAHCC1 BBIP1 BCR BHLHE40 BPHL BRF2 CALB2 CCDC88A CD52 CDK10 CEP76
CMAHP CROCC CYP1A1 CYP2A7P1 DCAF8 DEFB1 DMAC2L ELAVL1 FAM149B1 FBN1 FGA FHL2 FOXG1 GABRP GABRR2 GAPDH HLA-DMA JPT2 LINC01565 LPGAT1 MAPKAPK2 METRN NTRK2 NUS1P3 P3H2
PCM1 POP4 RAB11FIP2 RECK RFX5 RUVBL1 SESN1 SFN SGF29 SH3BP5 TGFBR2 TMCO1 TNPO2 TP53BP1

Set: CPC013 A375 6H-BRD-K68202742 (trichostatin a)-10.0
